# AB-43-XJ34_10uM

Organism: Homo sapiens
Source: Harmonizome dataset NIBR DRUG-seq U2OS MoA Box Gene Expression Profiles
Set type: drug perturbation
Association: gene-drug perturbation associations by differential expression of gene following drug perturbation
Measurement: gene expression by RNA-seq

Dose=10uM, (S)-3-(6,8-Dimethylimidazo[1,2-a]pyrazin-2-yl)-7-(3-methylpiperazin-1-yl)-2H-chromen-2-one, splicing modulator targeting RNU1-4, SNRPC, RNU1-3, RNU1-2, RNU1-1 (Novartis, 89655253)

Increased expression (211):
RPL8, RPLP1, RPL18A, RPL18, RPL13A, RPS19, RPS5, RPS9, RPS16, MB, RPL28, RPLP2, RPS10, FAU, RPS21, GPX1, RPL19, RPL36, RACK1, RPL27A, RPS15, RPS11, UBA52, RPS17, MRPL13,
RPS18, RPS3, RPL15, EIF4EBP1, RPL38, ZNF593, RPL7A, SLC3A2, RPL27, SERF2, SELENOM, RPS28, RPS13, COX6B1, SNU13, RPL31, ATP6V0B, RPS27, RPLP0, MT1E, RPS27A, GDF15, RPL23, EEF1D, RPS23,
RPSA, RSL24D1, UQCR11, NDUFA11, ZNHIT1, SSR4, SNF8, C19orf33, SH3BGRL3, RPS26, RPS7, TMEM147, MZT2B, IL32, RPS2, NME1, GSTO1, SLC25A6, CCL3, COX5B, MT2A, TRMT112, COX4I1, MZT2A, RPL34,
PFDN5, RPL30, SNRPD2, RPL37, NHP2, NOP53, GSTP1, PLK3, PHPT1, ZNF90, CCDC85B, RPS4X, MT1H, APRT, TIMP1, GUK1, KRT18, RPS8, RPL35A, CDPF1, C12orf57, SAA2, NDUFS5, NME1-NME2, RPL37A,
MT1B, EIF3K, TAF10, TPM2, S100A9, ELOB, SLC25A39, FIS1, COPS6, RPL4, UQCRQ, TMEM258, POLR2F, POLR2L, ATF4, COX6A1, NDUFAF8, UBL5, RPL14, IRAK1, BIRC3, C8orf33, RPS20, DDX41, FKBP1A,
UXT, FTL, TRAF1, RPL29, EIF3F, BBC3, PPIA, NT5C, ATP5MF, RPL12, PPP1R14B, RPL5, SHISA5, GPX4, RPL26, TMEM208, RPS24, KCNMA1, PPAN-P2RY11, RPL35, NNMT, TMA7, SRMS, NBEAL1, LAMTOR1,
RPS14, IMPDH2, TUSC2, DNAJB13, CDC20, EIF3C, TMEM225B, TIMM13, RPL9, LETM2, GSTO2, CSF1, IFITM2, RPS6, EIF5AL1, UQCR10, LAGE3, NSMCE1, MRPL14, LAYN, PFN1, PSMB3, NR1D1, PQBP1, PPP1R15A,
CSNK1E, RNASEK, CEBPD, FRAT2, NDUFA13, FASN, RPS29, TRAP1, PSMB5, NDUFB7, TRIP6, COMT, MCTS1, NDUFA3, MYL12B, MYO1F, ATAD3B, BLOC1S1, PRELID1, PRDX5, WDR75, TUFM, DDX39A, RPS15A, BOP1,
UQCRH, TOX4, DUS1L, YRDC, CDC42SE1, PRR3, DDIT3, TMEM52B, MT1X, AURKAIP1, IER3IP1

Decreased expression (253):
TOMM5, LMCD1, PEPD, ID1, RPL32, PDXK, CYCS, UBAP2L, FBL, SCD, TPM1, XRN2, ADD1, PHF19, DCBLD2, PITPNB, JPT1, CAP1, DLGAP5, STAT1, SUN2, ANXA11, PRAME, P4HA2, CLPTM1L,
TMED9, PRKDC, AKIP1, PSMD1, ASAP1, EIF2B3, PRMT1, DENND5A, LMAN2L, KRT80, CPA4, ZNF580, LRRC37B, MYEOV, MMS19, RRM2, GNS, KRT75, COG1, HYLS1, TMSB4X, TUBB4B, TNS3, MTHFD1L, SERPINH1,
ALG8, DHRS2, SPTAN1, PLOD1, TUBB, TMED10, TIMP3, SRSF3, NLRX1, GLS2, HNRNPA2B1, FBXO9, ANXA6, CLU, ZCCHC24, EHD2, HR, IDH1, OAZ1, ARHGAP17, PHLDA1, CDK14, CDKAL1, WNT11, RAB11FIP1,
CXCL14, FHL2, PIGU, METRNL, SAMD8, ASIC1, FAM110A, CXXC5, POLR1A, TMEM230, TUBB6, SUPT20H, KREMEN2, DYNLL2, THY1, NPEPPS, DIS3L, ADGRG1, TREX1, ANKHD1-EIF4EBP3, DHTKD1, MFAP2, SPATS2L, DYM, ZXDC,
DDAH2, PDIA4, NUBPL, SNAP23, CLDN4, HSD17B4, TMEM37, NOTCH3, PBX3, TMEM106B, ENGASE, AGPS, TTI1, POP5, HIP1, NOL10, UBXN2A, DSN1, MARCKSL1, CALM1, TMPRSS5, PPP4C, PAPSS1, SATB2, TAF9B,
CDKN3, USP5, ZNF83, KPNB1, GLRX2, CENPF, ATP1B1, ARMCX3, AKR7A2, ELAVL1, BRD3, DGKZ, DNMT1, FITM2, PAAF1, COL1A1, DENND1A, OGDH, N4BP1, RAB7B, HRCT1, SDF2L1, SFR1, L1CAM, LOXL4,
SV2A, IPO9, MCM3, FBN2, BAG2, NCKIPSD, SCX, PDXDC1, AMOTL1, TREX2, KIF20A, PAQR4, OXCT1, IMMT, EXOC3, GLI4, UNC13D, LOXL1, FARP1, ADRA1B, MICOS10, CDCA4, CDS2, PDLIM4, CCDC3,
RNF166, MYL9, TNK2, TMEM98, LONP1, MYL6, HDAC8, ENO2, KIF2C, RHNO1, VAMP2, CUL7, KANK1, ATP11B, ZBTB42, SEL1L, POTEF, SPARC, ADI1, AFG3L2, ZCCHC17, TRIM58, FRMD5, RALGAPA2, MAGED1,
RBL2, TBPL1, CEP104, PDIA6, EXO5, REXO2, DOCK1, SLC25A46, SYNC, PDGFRB, DIAPH3, PPM1G, SMIM29, NDRG1, RANBP17, DNAJC13, INTS7, MEMO1, HNRNPD, VCP, RCOR3, PPP6C, COL5A1, TMEM39B, PPARG,
KIF20B, GCLM, IDE, TUBA4A, SLC25A35, CDH13, CASP9, CYS1, VPS8, TUT4, NCK2, FAM204A, DHCR24, ABHD12, RTL10, FADS2, CRMP1, CENPE, PDLIM7, CHD1L, FGD1, FZD4, COQ6, RXYLT1, MAP7D3,
GSN, RASSF4, MPLKIP

Link: https://pubchem.ncbi.nlm.nih.gov/compound/89655253
